Organism: Homo sapiens
Source: Harmonizome dataset Tahoe Therapeutics Tahoe 100M Perturbation Atlas
Set type: drug perturbation
Association: gene-drug perturbation associations by differential expression of gene following drug perturbation
Measurement: gene expression by RNA-seq

Increased expression (100):
CENPF, SEMA3C, MKI67, TPT1, RBMS3, RPS8, TOP2A, CDH6, COL3A1, PABPC1, HNRNPA2B1, PCLO, RPS6, P4HA1, COL11A1, HSP90AA1, AKAP9, EIF1, CENPE, UACA, ERBB4, WSB1, PDE4D, CKAP2, GAPDH,
COL5A2, EEF1A1, PCDH9, DST, KDM3A, TTC3, ANXA1, CDH19, FOXP2, ZC3HAV1, RPLP0, EXT1, RPS12, VIM, BMPR2, JMJD1C, COL1A2, YWHAE, GANAB, MCL1, RPL37, ENO1, CCNA2, ATP5F1B, BIRC6,
DUSP6, NFIA, ASPM, HSP90B1, GPC6, PGK1, SGO2, TPR, HNRNPK, ADAR, ARL6IP1, PPP6R3, TEX11, NIPBL, CALM2, HNRNPU, KPNB1, ARL15, SERBP1, PDGFC, CLTC, EIF3E, ZNF609, NASP, STAT1,
TAS2R14, RAD21, SMC4, RPL35A, EPRS1, ACTG1, RPL26, LSM14A, PPP1R12A, DOCK5, SPTBN1, NR2F1, SCD, B2M, UBA2, ASPH, UTRN, RPS2, NUCKS1, ANKHD1, EIF3A, CALR, MYO9A, RPL7, SCAF11

Decreased expression (100):
- IMMP2L (inner mitochondrial membrane peptidase subunit 2)
- TMSB10 (thymosin beta 10)
- ZFAND3 (zinc finger AN1-type containing 3)
- CTNNA3 (catenin alpha 3)
- BACH2 (BACH transcriptional regulator 2)
- POTEF (POTE ankyrin domain family member F)
- TSC22D2 (TSC22 domain family member 2)
- NTM (neurotrimin)
- FNDC3B (fibronectin type III domain containing 3B)
- UBC (ubiquitin C)
- PLPP1 (phospholipid phosphatase 1)
- ROBO1 (roundabout guidance receptor 1)
- HDAC9 (histone deacetylase 9)
- PGAP1 (post-GPI attachment to proteins inositol deacylase 1)
- TRIO (trio Rho guanine nucleotide exchange factor)
- LRRC4C (leucine rich repeat containing 4C)
- NPM1 (nucleophosmin 1)
- MEIS2 (Meis homeobox 2)
- PRR16 (proline rich 16)
- GNAS (GNAS complex locus)
- HSP90AB1 (heat shock protein 90 alpha family class B member 1)
- RHEB (Ras homolog, mTORC1 binding)
- SRPK2 (SRSF protein kinase 2)
- HS3ST5 (heparan sulfate-glucosamine 3-sulfotransferase 5)
- ACTN4 (actinin alpha 4)
- THBS1 (thrombospondin 1)
- CTNNA2 (catenin alpha 2)
- YAP1 (Yes1 associated transcriptional regulator)
- GALNTL6 (polypeptide N-acetylgalactosaminyltransferase like 6)
- RTN4 (reticulon 4)
- NFKBIA (NFKB inhibitor alpha)
- PHLPP1 (PH domain and leucine rich repeat protein phosphatase 1)
- MRPS30 (mitochondrial ribosomal protein S30)
- MRPS6 (mitochondrial ribosomal protein S6)
- SAMD4A (sterile alpha motif domain containing 4A)
- OSBPL10 (oxysterol binding protein like 10)
- EMP1 (epithelial membrane protein 1)
- SET (SET nuclear proto-oncogene)
- EIF5AL1 (eukaryotic translation initiation factor 5A like 1)
- LOC112694756 (uncharaterized LOC112694756)
- BMPR1A (bone morphogenetic protein receptor type 1A)
- TMTC2 (transmembrane O-mannosyltransferase targeting cadherins 2)
- P4HB (prolyl 4-hydroxylase subunit beta)
- S100A10 (S100 calcium binding protein A10)
- NXN (nucleoredoxin)
- SHROOM3 (shroom family member 3)
- HMGA1 (high mobility group AT-hook 1)
- SRRM2 (serine/arginine repetitive matrix 2)
- HSPA5 (heat shock protein family A (Hsp70) member 5)
- STRN3 (striatin 3)
- NOP58 (NOP58 ribonucleoprotein)
- CDH4 (cadherin 4)
- MEF2A (myocyte enhancer factor 2A)
- AKT3 (AKT serine/threonine kinase 3)
- ANKRD33B (ankyrin repeat domain 33B)
- CD2AP (CD2 associated protein)
- TBL1XR1 (TBL1X/Y related 1)
- CAPNS1 (calpain small subunit 1)
- MPG (N-methylpurine DNA glycosylase)
- RCOR1 (REST corepressor 1)
- SLC5A3 (solute carrier family 5 member 3)
- USP3 (ubiquitin specific peptidase 3)
- GAB2 (GRB2 associated binding protein 2)
- VGLL3 (vestigial like family member 3)
- TIPARP (TCDD inducible poly(ADP-ribose) polymerase)
- G3BP1 (G3BP stress granule assembly factor 1)
- GJD3 (gap junction protein delta 3)
- NRG1 (neuregulin 1)
- RNF145 (ring finger protein 145)
- FXR1 (FMR1 autosomal homolog 1)
- ADGRL3 (adhesion G protein-coupled receptor L3)
- POU2F1 (POU class 2 homeobox 1)
- KHDRBS1 (KH RNA binding domain containing, signal transduction associated 1)
- NPR2 (natriuretic peptide receptor 2)
- KCTD16 (potassium channel tetramerization domain containing 16)
- MTCL1 (microtubule crosslinking factor 1)
- IGF1R (insulin like growth factor 1 receptor)
- ZNF207 (zinc finger protein 207)
- MAML2 (mastermind like transcriptional coactivator 2)
- FBXO27 (F-box protein 27)
- MMP1 (matrix metallopeptidase 1)
- COTL1 (coactosin like F-actin binding protein 1)
- ZC3H12B (zinc finger CCCH-type containing 12B)
- PDE3A (phosphodiesterase 3A)
- ITGAV (integrin subunit alpha V)
- EP300 (EP300 lysine acetyltransferase)
- HYCC2 (hyccin PI4KA lipid kinase complex subunit 2)
- MEMO1 (mediator of cell motility 1)
- PFN1 (profilin 1)
- DMD (dystrophin)
- WDR43 (WD repeat domain 43)
- SMU1 (SMU1 DNA replication regulator and spliceosomal factor)
- PUM2 (pumilio RNA binding family member 2)
- RERE (arginine-glutamic acid dipeptide repeats)
- ZFC3H1 (zinc finger C3H1-type containing)
- RAI1 (retinoic acid induced 1)
- FLNA (filamin A)
- CSDE1 (cold shock domain containing E1)
- MTHFD1L (methylenetetrahydrofolate dehydrogenase (NADP+ dependent) 1 like)
- CSMD3 (CUB and Sushi multiple domains 3)

Gene list: ML264_NCI-H661
ML264 perturbation in NCI-H661 cell line (Tahoe Therapeutics)
